# CPC016 NEU 24H-pd 198306-10.0

Organism: Homo sapiens
Source: Enrichr library LINCS L1000 Chem Pert
Set type: genes differentially expressed after treatment with a drug or compound
Resource: https://clue.io/

Up-regulated or higher (53):
- ADAMTS8 (ADAM metallopeptidase with thrombospondin type 1 motif 8)
- ADH5 (alcohol dehydrogenase 5 (class III), chi polypeptide)
- ASMTL (acetylserotonin O-methyltransferase like)
- ASRGL1 (asparaginase and isoaspartyl peptidase 1)
- ATP6V0A2 (ATPase H+ transporting V0 subunit a2)
- ATRAID (all-trans retinoic acid induced differentiation factor)
- CLCNKB (chloride voltage-gated channel Kb)
- COL8A2 (collagen type VIII alpha 2 chain)
- COPZ2 (coat protein complex I subunit zeta 2)
- CROCC (ciliary rootlet coiled-coil, rootletin)
- CTF1 (cardiotrophin 1)
- DCAF8 (DDB1 and CUL4 associated factor 8)
- DICER1 (dicer 1, ribonuclease III)
- DPYSL4 (dihydropyrimidinase like 4)
- ERG28 (ergosterol biosynthesis 28 homolog)
- FAM234B (family with sequence similarity 234 member B)
- GNAT1 (G protein subunit alpha transducin 1)
- GRID2 (glutamate ionotropic receptor delta type subunit 2)
- HOMER2 (homer scaffold protein 2)
- JPT2 (Jupiter microtubule associated homolog 2)
- JUN (Jun proto-oncogene, AP-1 transcription factor subunit)
- MCM3 (minichromosome maintenance complex component 3)
- MNAT1 (MNAT1 component of CDK activating kinase)
- PLP1 (proteolipid protein 1)
- PLS3 (plastin 3)
- PLSCR2 (phospholipid scramblase 2)
- PLXDC1 (plexin domain containing 1)
- PLXNA1 (plexin A1)
- PLXNB1 (plexin B1)
- PODXL (podocalyxin like)
- RBFOX1 (RNA binding fox-1 homolog 1)
- RBM15B (RNA binding motif protein 15B)
- RFX1 (regulatory factor X1)
- RIMS2 (regulating synaptic membrane exocytosis 2)
- RNASEH2A (ribonuclease H2 subunit A)
- RPL18 (ribosomal protein L18)
- RRP1B (ribosomal RNA processing 1B)
- RRP8 (ribosomal RNA processing 8)
- SLC22A1 (solute carrier family 22 member 1)
- SLC29A1 (solute carrier family 29 member 1 (Augustine blood group))
- SLC30A10 (solute carrier family 30 member 10)
- SLC38A6 (solute carrier family 38 member 6)
- SLC38A7 (solute carrier family 38 member 7)
- SLC3A2 (solute carrier family 3 member 2)
- SMC1A (structural maintenance of chromosomes 1A)
- SNCA (synuclein alpha)
- SPINK2 (serine peptidase inhibitor Kazal type 2)
- SPPL2B (signal peptide peptidase like 2B)
- SQLE (squalene epoxidase)
- SRC (SRC proto-oncogene, non-receptor tyrosine kinase)
- SRPK3 (SRSF protein kinase 3)
- SSTR3 (somatostatin receptor 3)
- TGFB1 (transforming growth factor beta 1)

Down-regulated or lower (17):
- CNOT4 (CCR4-NOT transcription complex subunit 4)
- WWC2 (WW and C2 domain containing 2)
- DECR2 (2,4-dienoyl-CoA reductase 2)
- GPLD1 (glycosylphosphatidylinositol specific phospholipase D1)
- CDK7 (cyclin dependent kinase 7)
- ARPP19 (cAMP regulated phosphoprotein 19)
- BCKDHB (branched chain keto acid dehydrogenase E1 subunit beta)
- AKR7A2 (aldo-keto reductase family 7 member A2)
- AIPL1 (AIP like 1 HSP90 co-chaperone)
- PPID (peptidylprolyl isomerase D)
- ADGRE5 (adhesion G protein-coupled receptor E5)
- C6orf62 (chromosome 6 open reading frame 62)
- CA12 (carbonic anhydrase 12)
- NAXD (NAD(P)HX dehydratase)
- PPIG (peptidylprolyl isomerase G)
- CADM4 (cell adhesion molecule 4)
- KAZN (kazrin, periplakin interacting protein)
